# PLEKHG5

Organism: Homo sapiens
Source: CM4AI KOLF21J CRISPRi Gene Perturbation Atlas, Harmonizome

Up-regulated genes (247):
A4GALT, ACER1, ADAD2, AGPS, AGXT2, ALDH1A1, AMACR, AMIGO3, ANP32A, ANXA10, AOC1, ARHGAP4, ASB4, ATP13A5, B3GNT8, BAHCC1, BCO1, BRD9, BTBD19, C15orf61, C1orf141, C1QL2, C4orf17, C7orf33, CALML6,
CASQ2, CASTOR2, CBY2, CCL5, CCNB3, CD22, CD3D, CDK12, CEACAM20, CELF3, CEP135, CFAP107, CFC1, CFP, CLEC18A, CLIP4, CLTRN, CLXN, CPB1, CST11, CTXN3, CYBRD1, CYP26A1, CYP26C1, DBH,
DDX41, DDX60L, DHRS7, DIRAS2, DMXL2, DNTT, DOC2A, DPF1, DRC5, DRD2, DUSP23, DUSP29, DUSP8, EIF3F, EIF4G2, EMCN, EOMES, EPCIP, EPGN, ERCC8, EVPL, F2RL3, F7, FABP12, FABP9,
FAM180B, FAM187B, FAM43B, FCER1G, FDPS, FEZF2, FLACC1, FNDC1, FOLR1, FOXD1, GALNTL5, GARIN6, GINS4, GMNC, GNG14, GNG8, GNRH2, GPR12, GPR151, GPR20, GTF3C5, GYS2, HGD, HLA-DQA1, HMX3,
HNF1B, HORMAD1, HRG, ICAM1, ICAM4, ICMT, IFNE, IL13RA1, INSRR, ITGA10, ITIH2, ITPR2, KCNJ1, KCNJ5, KIF12, KRT17, LANCL3, LEF1, LGI1, LINGO1, LOC124903317, LPAR5, LRRC31, LRRC52, MAEL,
MAP3K7CL, MAP3K9, MBOAT4, MEIKIN, MISP, MKI67, MORN5, MRPL39, MUCL3, MYF5, MYL4, MYO1C, NLRP9, NOSTRIN, NOTCH2NLB, NPIPA7, NRN1L, NTRK1, NUP205, NYAP2, OBSL1, ODF4, OR10AG1, OR11G2, OR14A2,
OR52N5, OSTN, P2RY13, P2RY8, PCDH8, PCDHA2, PCDHGA2, PCP2, PDE1B, PDE4C, PDS5B, PEAK3, PGM2L1, PHACTR3, PHF24, PLAAT2, PMP2, PNLIPRP3, POU3F2, PRDM7, PSMC5, PTGDR2, PTGER1, PTGER4, PTGIR,
PTH, PUM2, RAC2, RAET1G, RAN, RASL10A, RGPD4, RHCE, RIPK3, RNF228, RPL22L1, RXFP1, RXRG, SAMTOR, SBSN, SCML4, SCRT2, SERPINA11, SGMS2, SHISAL2A, SIM2, SLA2, SLAMF1, SLC10A7, SLC22A3,
SLC25A14, SLC35A5, SLC36A3, SLC46A3, SLC6A13, SLC6A7, SMS, SPDYE11, SPINK1, SPINT3, ST6GALNAC1, STOML3, STRA6, SUN3, SYCP2, TAS2R41, TBC1D8, TEX13C, TEX38, TEX46, TF, THEMIS, TMEM132C, TMPRSS4, TMPRSS7,
TTLL10, TUBB8B, UBA7, UBXN8, UGT2B17, UMOD, UTS2, VWC2L, WDR19, WDR46, WDR64, WFDC11, WNT16, WRAP73, WT1, ZC3H12D, ZNF101, ZNF132, ZNF140, ZNF25, ZNF436, ZNF467
